Gene list: khellin-1922
Species: Homo sapiens
Database: Harmonizome dataset CMAP Signatures of Differentially Expressed Genes for Small Molecules
Set type: small molecule perturbation
Association: gene-small molecule associations by differential expression of gene following small molecule perturbation
Measurement: gene expression by microarray

Increased expression (98):
AAAS, AAMDC, ADCK2, ADGRG1, AHCYL2, AKAP13, AMT, ARHGEF7, BMAL2, BMP7, C2CD2L, CARHSP1, CCRL2, CHAC1, CHAF1A, CHAF1B, CIZ1, CLU, CRTC1, CTSZ, DHX38, DTX4, DUSP13B, DUSP6, EGR4,
ESRRA, FCGRT, FGFR1, GATA2, GATD3, GLG1, GPR21, HCFC1R1, HK2, HPS6, JRK, KLF6, KMT5A, KRT15, KRT4, LAD1, LSR, LUC7L, MAST3, MBD3, MED6, MFGE8, MMP25, MRPL57, MSH3,
MYO1C, NAB2, NHEJ1, NOTCH2, NSUN5P1, NUDT11, ORAI2, PACSIN3, PCGF2, PCSK7, PIDD1, PIEZO1, PKP4, POLD4, PPDPF, PPM1G, PPP2R5B, PYGB, RAB4B, RECQL5, RGS11, RIPOR1, RUSC2, SCYL3, SDHA,
SERPINH1, SETDB1, SFN, SH2D4A, SHARPIN, SLC38A12, SNAPC4, SNPH, SORBS3, SPTB, TAF12, TET3, THRB, TLR2, TOLLIP, TRMT1, TTLL4, UBE2O, USF2, VIPR1, WDR4, WHR1, ZNF134

Decreased expression (98):
- ABCD3 (ATP binding cassette subfamily D member 3)
- ABHD3 (abhydrolase domain containing 3, phospholipase)
- ACSL4 (acyl-CoA synthetase long chain family member 4)
- ACTL6A (actin like 6A)
- AGO2 (argonaute RISC catalytic component 2)
- AIRIM (AFG2 interacting ribosome maturation factor)
- AMIGO2 (adhesion molecule with Ig like domain 2)
- ANKRD10 (ankyrin repeat domain 10)
- ARFGAP3 (ARF GTPase activating protein 3)
- C1D (C1D nuclear receptor corepressor)
- CAPZA2 (capping actin protein of muscle Z-line subunit alpha 2)
- CDC23 (cell division cycle 23)
- CDK8 (cyclin dependent kinase 8)
- CHML (CHM like Rab escort protein)
- CHORDC1 (cysteine and histidine rich domain containing 1)
- CSGALNACT2 (chondroitin sulfate N-acetylgalactosaminyltransferase 2)
- CXCL6 (C-X-C motif chemokine ligand 6)
- DBF4 (DBF4-CDC7 kinase regulatory subunit)
- DCPH1 (damage control phosphatase 1)
- DNAJC24 (DnaJ heat shock protein family (Hsp40) member C24)
- DNASE1L1 (deoxyribonuclease 1 like 1)
- DPM1 (dolichyl-phosphate mannosyltransferase subunit 1, catalytic)
- DPYD (dihydropyrimidine dehydrogenase)
- ECT2 (epithelial cell transforming 2)
- EPM2AIP1 (EPM2A interacting protein 1)
- FAM3C (FAM3 metabolism regulating signaling molecule C)
- FAM53B (family with sequence similarity 53 member B)
- FANCL (FA complementation group L)
- FKBP1B (FKBP prolyl isomerase 1B)
- FPGT (fucose-1-phosphate guanylyltransferase)
- GCLM (glutamate-cysteine ligase modifier subunit)
- H2BC4 (H2B clustered histone 4)
- HMGB2 (high mobility group box 2)
- IFIT1 (interferon induced protein with tetratricopeptide repeats 1)
- IFT57 (intraflagellar transport 57)
- IRF6 (interferon regulatory factor 6)
- ISOC1 (isochorismatase domain containing 1)
- ITFG1 (integrin alpha FG-GAP repeat containing 1)
- KCTD3 (potassium channel tetramerization domain containing 3)
- LGMN (legumain)
- LRCH3 (leucine rich repeats and calponin homology domain containing 3)
- MAD2L1 (mitotic arrest deficient 2 like 1)
- MICU2 (mitochondrial calcium uptake 2)
- MIS12 (MIS12 kinetochore complex component)
- MORC3 (MORC family CW-type zinc finger 3)
- MSMO1 (methylsterol monooxygenase 1)
- MSX1 (msh homeobox 1)
- NAA50 (N-alpha-acetyltransferase 50, NatE catalytic subunit)
- NUCB2 (nucleobindin 2)
- NUP43 (nucleoporin 43)
- OGFRL1 (opioid growth factor receptor like 1)
- PCNX4 (pecanex 4)
- PIK3C2A (phosphatidylinositol-4-phosphate 3-kinase catalytic subunit type 2 alpha)
- PLCD1 (phospholipase C delta 1)
- PLEKHF2 (pleckstrin homology and FYVE domain containing 2)
- PLEKHO2 (pleckstrin homology domain containing O2)
- PPP1CB (protein phosphatase 1 catalytic subunit beta)
- PRELID3B (PRELI domain containing 3B)
- PRSS23 (serine protease 23)
- PTBP2 (polypyrimidine tract binding protein 2)
- PTX3 (pentraxin 3)
- QTRT2 (queuine tRNA-ribosyltransferase accessory subunit 2)
- REV3L (REV3 like, DNA directed polymerase zeta catalytic subunit)
- RIPPLY3 (ripply transcriptional repressor 3)
- SCG5 (secretogranin V)
- SDHAF3 (succinate dehydrogenase complex assembly factor 3)
- SERPINB2 (serpin family B member 2)
- SETD1B (SET domain containing 1B, histone lysine methyltransferase)
- SGMS1 (sphingomyelin synthase 1)
- SIRT1 (sirtuin 1)
- SLC25A24 (solute carrier family 25 member 24)
- SLC31A2 (solute carrier family 31 member 2)
- SOAT1 (sterol O-acyltransferase 1)
- SRP9 (signal recognition particle 9)
- TAF11 (TATA-box binding protein associated factor 11)
- TBX3 (T-box transcription factor 3)
- TCEAL4 (transcription elongation factor A like 4)
- TMEM14A (transmembrane protein 14A)
- TOGARAM1 (TOG array regulator of axonemal microtubules 1)
- TOP2B (DNA topoisomerase II beta)
- TRIM58 (tripartite motif containing 58)
- TRPS1 (transcriptional repressor GATA binding 1)
- TTI2 (TELO2 interacting protein 2)
- UBE2NL (ubiquitin conjugating enzyme E2 N like (gene/pseudogene))
- UEVLD (UEV and lactate/malate dehyrogenase domains)
- UGDH (UDP-glucose 6-dehydrogenase)
- UNC50 (unc-50 inner nuclear membrane RNA binding protein)
- VCPKMT (valosin containing protein lysine methyltransferase)
- VPS39 (VPS39 subunit of HOPS complex)
- VPS4B (vacuolar protein sorting 4 homolog B)
- WLS (Wnt ligand secretion mediator)
- ZBTB11 (zinc finger and BTB domain containing 11)
- ZNF184 (zinc finger protein 184)
- ZNF189 (zinc finger protein 189)
- ZNF211 (zinc finger protein 211)
- ZNF35 (zinc finger protein 35)
- ZNF468 (zinc finger protein 468)
- ZZZ3 (zinc finger ZZ-type containing 3)
